Set: LJP005 HA1E 24H-XMD16-144-10
Species: Homo sapiens
Database: Enrichr library LINCS L1000 Chem Pert
Set type: genes differentially expressed after treatment with a drug or compound
Resource: https://clue.io/

Up-regulated or higher (132):
RBP4 SPARCL1 OPLAH CD9 PCDH17 TENT5A MEF2C EXOSC4 NR4A2 MAN1A1 HMOX1 PLVAP DHRS2 COXFA4L2 DEFA4 TNNT1 CLEC3B H2BC6 TRD SHANK2 PLEKHF2 A2M ALDH3A2 ANGPTL2 SPRY4
PIK3R3 KYNU CYB561 AKR1C3 NMU H2BC12 MXI1 H2BC12L H2BC5 STXBP1 DNAJC6 H2BC7 TRIB2 ZNF91 CD36 GULP1 PLPPR4 COX7A1 ADGRF5 KIF1A CHI3L1 FABP4 SERPINI1 ADIRF CCNG2
ATP2A3 NQO2 CCDC68 LAMP3 ADH1B EPHX1 GPNMB RGS2 SELENOP NOTCH1 ASPN BTG2 LAMP2 ZNF331 PTGS1 ATP6V1C1 H3C10 ABCG2 CTTN DKFZP586I1420 ISG15 TSPAN7 MCOLN1 SLC6A8 ARL4C
IFI6 TRIM36 SQSTM1 AKR1B10 AKR1C1 BCL6 SAT1 PRKAR2B NELL2 BSG RAMP1 TM7SF2 H2AC6 CLU SYNE3 KIF2C TFAP2A CACNA2D2 NR4A3 DMXL2 FZD5 CTSK H4C8 G6PD COQ8A
H2BC4 THEMIS2 S100A8 RUNX3 TRPS1 RETREG2 AKR1C2 CAMK2N1 CYP51A1 ASMTL REG1A EPAS1 THBD SERPINF1 CHAC1 ACSL3 TMT1A COL3A1 JAG1 CDKN1A CCND3 TFRC NQO1 CFD RNASE6
LGALS3 AMDHD2 TYROBP ABCB6 H1-2 ST18 PDE2A

Down-regulated or lower (110):
ABCE1 ABL1 ALCAM ALDH1A1 ALDH1A3 ANP32B ARHGDIB ATF1 AXL BHLHE40 BLVRA CCNA2 CD59 CDC25A CDH2 CEP170 CKAP4 COL4A2 COL5A1 COL9A3 CYTL1 DKK1 DPYSL3 EFEMP1 EMP3
FBL FHL2 FLNB FOSL1 FSTL1 FXYD5 GADD45B GBP1 GLIPR1 GLS GNG12 GTF2H5 HNRNPA3 IFI16 IGFBP3 IGFBP4 IL6ST INHBA JCHAIN JPT2 KRT7 LAMC1 LOX LOXL1 LOXL2
MARCKS MCM3 MET MLLT11 MSN MYO10 NAP1L1 NETO2 NME1 P3H2 PAICS PDGFC PDLIM2 PIP PLAT PLOD2 PMEPA1 PRELID3B PRKCA PRSS23 PUM3 PUS7 RBPMS RCN1 RPL31
RRAS2 RRS1 SEMA3C SEPTIN11 SERPINE1 SFRP1 SORBS3 SORD SPARC SPDL1 SPOCK1 SRI SRSF3 SSBP1 SUCLG2 TAGLN TAGLN2 TBC1D4 TCERG1 TCN1 TFF1 TFPI2 TGFB1I1 TGFBI TGFBR2
TGM2 TIMM9 TOR1A TPM1 TUBB UAP1 VCAN WNT5A XBP1 YWHAE
